Set: CPC006 MCF7 6H-BRD-K89329876-40.0
Species: Homo sapiens
Database: Enrichr library LINCS L1000 Chem Pert
Set type: genes differentially expressed after treatment with a drug or compound
Resource: https://clue.io/

Up-regulated or higher (34):
- EDA2R (ectodysplasin A2 receptor)
- CCND2 (cyclin D2)
- SPPL2B (signal peptide peptidase like 2B)
- SLC3A2 (solute carrier family 3 member 2)
- SSTR3 (somatostatin receptor 3)
- IFNA2 (interferon alpha 2)
- AMZ2 (archaelysin family metallopeptidase 2)
- SLC22A1 (solute carrier family 22 member 1)
- CAPZA2 (capping actin protein of muscle Z-line subunit alpha 2)
- RPL18 (ribosomal protein L18)
- SIGLEC8 (sialic acid binding Ig like lectin 8)
- CD320 (CD320 molecule)
- SPICE1 (spindle and centriole associated protein 1)
- PLEKHH3 (pleckstrin homology, MyTH4 and FERM domain containing H3)
- ADM (adrenomedullin)
- ELK4 (ETS transcription factor ELK4)
- LIMCH1 (LIM and calponin homology domains 1)
- PLXDC1 (plexin domain containing 1)
- PLSCR4 (phospholipid scramblase 4)
- SNX11 (sorting nexin 11)
- RGS5 (regulator of G protein signaling 5)
- SRGN (serglycin)
- SPN (sialophorin)
- PLXNA1 (plexin A1)
- AURKA (aurora kinase A)
- RFX1 (regulatory factor X1)
- RFPL2 (ret finger protein like 2)
- ABHD6 (abhydrolase domain containing 6, acylglycerol lipase)
- DSP (desmoplakin)
- RPL31 (ribosomal protein L31)
- DNAI2 (dynein axonemal intermediate chain 2)
- PRX (periaxin)
- FZD2 (frizzled class receptor 2)
- SOD2 (superoxide dismutase 2)

Down-regulated or lower (12):
- AFF1 (ALF transcription elongation factor 1)
- B9D2 (B9 domain containing 2)
- CD44 (CD44 molecule (IN blood group))
- CDK2 (cyclin dependent kinase 2)
- COPS7B (COP9 signalosome subunit 7B)
- DTX2 (deltex E3 ubiquitin ligase 2)
- EPB41L1 (erythrocyte membrane protein band 4.1 like 1)
- IL17RC (interleukin 17 receptor C)
- MRPL15 (mitochondrial ribosomal protein L15)
- PRKCI (protein kinase C iota)
- ZNF821 (zinc finger protein 821)
- ZNF83 (zinc finger protein 83)
